Gene list: CPC007 HA1E 24H-BRD-A76641868-10.0
Species: Homo sapiens
Database: Enrichr library LINCS L1000 Chem Pert
Set type: genes differentially expressed after treatment with a drug or compound
Resource: https://clue.io/

Up-regulated or higher (54):
ALOX5AP CDK2 DCAF6 TGM2 CRBN CRYGB ZNF329 DLGAP4 EP400 COA1 TALDO1 DNAI2 ECD RPL39L CYP2E1 CCHCR1 CA12 ACAA2 CLPX CBFA2T2 AJAP1 BATF CEP76 HMGA2 DSG2
CALM1 CACTIN IGFBP1 CACYBP ATP5PF STK39 DNAJC9 ARHGAP28 TANC2 ABL1 INPP5B ATP2A3 CFAP45 MSH6 DPF2 GADD45B GALR1 CRISP1 ZNHIT3 CD68 NRF1 BIN3 NAXD NOTCH1 CRISP3
KCNMA1 LOC440434 CRYGC APOE

Down-regulated or lower (18):
- AGL (amylo-alpha-1,6-glucosidase and 4-alpha-glucanotransferase)
- AP1M2 (adaptor related protein complex 1 subunit mu 2)
- APAF1 (apoptotic peptidase activating factor 1)
- ARHGAP28 (Rho GTPase activating protein 28)
- ASIC2 (acid sensing ion channel subunit 2)
- CACFD1 (calcium channel flower domain containing 1)
- CLDN7 (claudin 7)
- CLEC1B (C-type lectin domain family 1 member B)
- CTBS (chitobiase)
- GPAA1 (glycosylphosphatidylinositol anchor attachment 1)
- ICMT (isoprenylcysteine carboxyl methyltransferase)
- NOP14-AS1 (NOP14 antisense RNA 1)
- RAP1GAP (RAP1 GTPase activating protein)
- RB1 (RB transcriptional corepressor 1)
- TACC2 (transforming acidic coiled-coil containing protein 2)
- XBP1 (X-box binding protein 1)
- ZNF10 (zinc finger protein 10)
- ZNF821 (zinc finger protein 821)
